levonorgestrel
Homo sapiens, DSigDB

Evidence: expression signature from Connectivity Map microarrays

Down in HL60 cells (299):
ABCF2, ABHD17B, ACTN1, ACTR2, ADPRM, AGPS, ALDH5A1, AMD1, ANAPC5, ANKRD12, ANP32A, ANXA4, AP1S1, ARL2BP, ARMC8, ASAP1, ATG5, ATP6V1A, ATP6V1D, ATP8B4, ATXN7L3B, BAG2, BAX, BCAT1, BCL11A,
BCL2L2-PABPN1, BECN1, BICD2, C10orf88, C2orf42, C6orf62, CA2, CALU, CASP2, CCDC47, CCND2, CD2BP2, CD46, CD99, CDC23, CDC25B, CDK2, CDK9, CEP76, CHD3, CLCN3, CLPTM1, CLPX, CNOT8, COMMD10,
COPA, CPD, CREB1, CSF2RB, CSNK1A1, CSNK2A1, CSTF1, CTBP1, DARS2, DCAF11, DCPS, DCTN5, DDX19A, DDX3X, DENND1A, DLEU2, DLEU2L, DLX2, DNA2, DNAJB1, DNAJB12, DNAJB6, DND1, DRG2, EHBP1,
EIF2S3, EIF5A, EIF5B, EMC1, ERCC3, ERF, ERLIN1, ETNK1, FASTKD3, FBXO28, FECH, FOXN3, FXR1, GAPVD1, GATD3, GCDH, GEMIN2, GGA2, GJA9-MYCBP, GLYR1, GMCL1, GMFB, GPR18, GRK2, GRK6,
GSAP, HACD3, HDAC3, HGF, HIPK1, HMBS, HS2ST1, HSPA1A, HSPA1B, IFT38, IPO7, IPO9, ITGA4, ITPR1, KCNN2, KDM2A, KIF2A, KLHDC10, KLHDC3, KPNA1, LAMP5, LGR4, LOC441155, LSM5, MAN2A1,
MAP7D1, MAPK14, MARCHF5, MAT2A, MBNL1, MCM3AP, MCM4, MED21, MEIS2, MEST, METTL13, METTL4, MFNG, MSH6, MSL2, MSTO1, MSTO2P, MYCBP, MYO10, NASP, NCBP3, NELFB, NFYB, NGLY1, NIPBL,
NIPSNAP1, NLE1, NMD3, NME3, NNT, NOTCH2, NPM3, NRAS, NUP98, NXT2, OGFOD3, PABPN1, PAGR1, PAIP1, PALB2, PALM2AKAP2, PAPOLA, PARVB, PCNT, PDCL, PDS5B, PHB1, PIGB, PIK3R1, PKP4,
PLEK, PLEKHA2, PLK1, PLPBP, PNO1, POP1, POT1, PPIF, PPM1D, PPP2R1B, PPP3CA, PPP3R1, PRDM13, PRKAR1A, PRP4K, PRR3, PRRC1, PRRC2C, PRUNE1, PSME3, PTCD3, PTGER2, PTGER4, PTPN11, RAB22A,
RAB3GAP1, RALGAPB, RANBP2, RANBP3, RANGAP1, RCHY1, RECK, RETREG3, REXO4, RFC3, RFC5, RFX5, RIOK3, RNF14, RPL37A, SAP18, SCRIB, SDHC, SEC23IP, SEPHS1, SEPTIN2, SEPTIN6, SERPINB10, SH2B2, SIDT2,
SKAP2, SKIC3, SLC16A3, SLC29A1, SLC39A6, SLC61A1, SLC7A6, SMARCA2, SMG8, SPEN, SPTSSA, SRPK1, SRPRA, SRSF1, SRSF6, ST6GAL1, STAT1, STIP1, TAB2, TADA2A, TAF15, TAF1A, TARBP2, TCF4, TERT,
TFAM, TGDS, TGFBRAP1, TGOLN2, TIA1, TIMM44, TJP2, TM2D1, TM9SF1, TMEM135, TMEM33, TMPO, TMX4, TPD52, TRAM2, TRHDE, TSEN2, TSN, TUBGCP4, TUG1, TUSC2, TWNK, UBE2D2, UBE2D4, UBE2J1,
UBE2L3, UBE2N, UBE3B, UBXN4, UBXN7, UPF3A, URB2, USP10, USP33, UTP25, VAMP3, WDR77, XPO7, YY1, ZBTB44, ZC3H11A, ZDHHC3, ZEB1, ZFR, ZNF134, ZNF143, ZNF26, ZNF3, ZNF45

Up in HL60 cells (231):
ABCB6, ABO, ACOXL, ADAM3A, ADCY10, ADGRF5, ADIRF, ADRA1A, ADRA1D, AFDN, AKAP17A, ALDH6A1, ALDOB, APOB, APPBP2, ARHGAP28, ARHGEF26, ASAH1, ATP11A, AZGP1, BAZ1B, BCL2L1, BTBD7, C5AR1, CACNB4,
CC2D1A, CCKAR, CD6, CDH6, CDH8, CEACAM7, CFH, CFHR1, CLDN3, CPN2, CST1, CYFIP2, CYP39A1, DCBLD2, DMP1, DNAJB12, DSPP, EDA, EDN3, EEA1, ENPEP, EPB41L4A, ESR1, EVI5, F2RL2,
FABP7, FGF8, FHL1, FLT3LG, FRMD4B, FTH1, GABBR2, GAGE1, GAGE12C, GAGE12D, GAGE12E, GAGE12F, GAGE12G, GAGE12H, GAGE12I, GAGE12J, GAGE2A, GAGE2B, GAGE2C, GAGE2D, GAGE2E, GAGE3, GAGE4, GAGE5, GAGE6,
GAGE7, GAGE8, GBX2, GRM8, GUCA2A, GULP1, H3C1, H3C10, H3C11, H3C12, H3C2, H3C3, H3C4, H3C6, H3C7, H3C8, HABP4, HAPLN1, HGFAC, HLA-DPA1, HMGB1P17, HOXD12, HTR7P1, IFT74, IGHV3-72,
IL1RN, IL2, JUP, KCND3, KCNE2, KCNJ13, KIF1A, KLF4, KRT17, KRT8P12, KYNU, LAMB4, LLGL1, LMF1, LOC100294145, LOC57399, LRTM1, LYVE1, MAB21L2, MAGI2, MAP1A, MAP9, MEP1B, MERTK, MLLT10P1,
MORC1, MRE11, MRPS11P1, MT1E, MT1F, MT1G, MT1H, MT1HL1, MT1P3, MT1X, MT2A, MUC5AC, MUSK, NACA2, NAG18, NEUROG2, NF2, NRAP, OMD, ONECUT2, OPRPN, PBRM1, PCP4, PDAP1, PHF2,
PILRA, PKD2L2, PLCB1, PLEKHS1, PLK4, POLH, POLR3G, POU3F3, PPP1R3A, PRB1, PRB3, PRB4, PRMT2, PTGER3, PTN, PTPRA, RBPMS, RGS1, RGS14, RPGR, RPL27A, RPL37A, RPL38, RPS10, RPS11,
RPS3A, SCN2B, SEMA6A, SIGLEC8, SIX3, SLC11A1, SLC12A8, SLC22A8, SLC2A3, SMARCE1P2, SMURF1, SNORD73A, SOX5P1, SP100, SPACA9, SPANXB1, SPATA1, SPATA31A1, SPATA31A3, SPATA31A5, SPATA31A6, SPATA31A7, SPRR1A, SPRR2B, SPTLC3,
SS18, SSX1, SULT1C2, SUMO1P2, SUPT20H, SVEP1, TACR1, TANK, TCL6, TESPA1, TF, TFAP2A, TM4SF1, TNNT3, TNP2, TRAV13-1, TRO, TSSK1B, TSSK2, TUSC3, UGT2B17, XCL1, XCL2, XYLB, ZC3H7B,
ZMYM5, ZNF254, ZNF407, ZNF415, ZNF440, ZNF81

Up in MCF7 cells (4):
- MYBL1 (MYB proto-oncogene like 1)
- C8orf44-SGK3 (C8orf44-SGK3 readthrough)
- EGR3 (early growth response 3)
- SGK3 (serum/glucocorticoid regulated kinase family member 3)

Down in PC3 cells (8):
ATXN7L3B, CASP2, DDX17, IL6ST, LINC00273, SF1, SPEN, USP10

Up in PC3 cells (2):
- ABO (ABO, alpha 1-3-N-acetylgalactosaminyltransferase and alpha 1-3-galactosyltransferase)
- APP (amyloid beta precursor protein)
